# PLEKHO2

Organism: Homo sapiens
Source: Harmonizome dataset LINCS L1000 CMAP CRISPR Knockout Consensus Signatures
Set type: gene perturbation
Association: gene-gene associations by differential expression of gene A following perturbation of gene B
Measurement: gene expression by L1000 assay

pleckstrin homology domain containing, family O member 2.  (NCBI Entrez Gene Database, 80301)

Increased expression (250):
STEAP1, XIC, CAMK2N1, S100A7, PAK1, BBOX1, NFKBIE, TUBB2A, HILPDA, CETN2, GATM, CEP15, F2RL1, DCAF10, GRB7, TXNDC9, SKIC8, PSMD10, CLDN10, ALCAM, MNAT1, MDFIC, TLCD3A, EAF2, BLNK,
IL15, RGS10, ABHD6, MYO1C, LGALS13, SELENOP, RMND1, WASHC3, CRK, EMX2, CRYBG1, CCK, LZTFL1, CAV2, RGCC, MSMO1, PLK1, ALDH5A1, DMAC2L, DNAJB9, ASH2L, ACOX2, PDCD4, SLC1A1, HPGD,
AK4, FCER1A, SHTN1, KYNU, IFI44, NQO2, DRC9, CSTA, AHNAK2, GALNT6, ATG5, SPON1, B3GNT2, NXT2, EGLN3, CDK14, TNFSF10, SLC25A46, PTBP3, B4GALT6, HERC5, DMTF1, FGGY, LTF, DDX11,
SLC15A2, MAT2B, STOML2, CTSK, SUPV3L1, DOK5, YIPF5, CRIPT, SIRT5, KRCC1, HSD17B11, COL11A1, NQO1, LIAS, PPP1R3C, COMMD8, CA9, PEX2, POT1, EAPP, CGRRF1, TMEM14B, DNAJC15, MAGEH1, H2AC6,
SRGN, CHMP5, LY96, GPNMB, RNF14, UST, CLEC2B, ABCG2, AXL, CCN2, SELL, LSM1, HPF1, XPO7, YPEL5, NUDT6, ZBED8, CD59, MRS2, SMS, SPA17, IL10RB, AP1S2, THBS2, GSTO1,
SRP72, SDHAF3, EVI2A, NME5, NEBL, IDH3A, LYRM1, TMEM168, RPRD1A, PSME1, CIB2, MAL, TMEM38B, MGST3, TNFAIP3, ANO10, ARHGEF3, RNASE6, CMAHP, RGS2, GCA, UEVLD, TMEM14A, IFIH1, PSMA6,
CDC37L1, ANKS1B, CLNS1A, NUDT21, NDUFB5, BET1, FPGT, ECM2, ARL3, COX7B, FAM107A, TCEAL2, ATOX1, COMMD10, IFIT1, STON1, DEFB1, IFT52, CEMIP, ABITRAM, DOCK4, CDH3, ORC4, EXOC5, H2AC25,
PLGRKT, TTC1, AKR1B10, BHLHE41, IARS2, ITM2C, MLF1, NUDT2, ADPRM, MCTS1, DUS4L, CNOT8, PLPBP, HMGA1, BEX4, SMIM8, ANXA1, VAMP8, AP3S1, ICAM3, SMU1, PHKA1, ENTPD1, DCUN1D1, CORO1C,
ALDH2, TUBD1, SHB, SORL1, XRCC4, KMO, ZNF204P, HYAL1, PDE4B, PPIC, MSMB, ZNF277, ZFAND1, SKP1, GRAMD1C, RIDA, LAMP3, PEX3, AGPS, GUCY1B1, ERI2, PTPRZ1, RPP40, GDI2, MRPL18,
EIF5, CIAO3, AZIN1, CYCS, GEMIN2, DCXR, PIR, TXN, COXFA4L2, APOO, MPC2, NUBPL, PSMA3, SCRG1, LRRC17, SRI, ME2, GSTA4, PCSK1N, ASCC1, IMPA2, FAM114A2, MPHOSPH6, LAGE3, IQCK

Decreased expression (249):
RPS4Y1, DNAJA3, KRT17, SERPINA1, SFRP1, GNAS, ASS1, RHOBTB3, ATP8A1, IRS2, FOXO1, MMP7, SLC7A1, TFF3, CKM, APOD, LUM, LGR5, LRPAP1, PDPK1, ADI1, PAX5, KLF5, GNA11, KRT14,
RBM26, MYBPC2, DYNLL1, KDM5D, STC2, TIMP1, NEAT1, PTCH1, FBN2, EML3, TLE4, TTN, STUB1, TNNC1, ELAPOR1, RTN2, LEF1, SPINK1, SCGB1D2, MAPK8IP3, PCK2, TIMM22, RB1, ADCY9, MKNK2,
CDC20, CHD4, SRRM2, SLC75A1, CRABP1, FKBP11, GUSB, ENTPD4, ENO3, SCGB2A2, PDGFRA, TAGLN, ZMYM2, CHD7, ACADVL, PCDH9, P2RX5, FADS3, RRBP1, CHGB, LAMP1, TPSAB1, EIF1AY, ACTA1, TSPAN4,
TRIO, TNNI2, CRISPLD2, MYBPC1, BRD4, ANKRD11, KRT23, PXDN, FMOD, ATP2A2, TGFBI, SMARCC2, ACTC1, WSB1, SIDT2, GLS, DDX21, GRIA2, STK25, FNDC3B, SLIT2, JCHAIN, RGS16, TBX3, OLFM4,
MAF, INPPL1, KLHL41, PRKCZ, YARS1, DSP, PPL, SMAD7, KLC1, USP47, SLC2A6, BMP2, C4BPA, ZZEF1, RGS4, SECISBP2L, RELB, NAV2, ESYT1, COL6A3, TNFRSF10B, SLC26A2, SCG5, DNMT1, CLCN7,
ATP2B1, CELF1, SLC38A1, IGHMBP2, MFAP4, GABRE, TENT5A, MMP2, SLC7A5, LMNB1, ID1, PDIA3, DGKD, FZD2, PPP1CA, PCOLCE, MGRN1, COL6A2, ITPR3, DKFZP586I1420, TFF1, COL16A1, SERPINB2, GREB1, ZBTB16,
AKAP8, SLCO4A1, SUN2, TWIST1, USP22, PCSK1, KLRK1, VPREB3, IL6, SERPINE2, MYL1, GABRP, KEAP1, PCNA, PGC, ACSL1, AGR2, BASP1, CD79A, TGOLN2, CD19, TBL1X, NOTCH2NLA, ADAMTS1, CD320,
TLE1, IGF2BP3, VTCN1, C3, CACNA2D2, MYL2, SGCG, ZNF281, FBLN5, ABHD17A, ENC1, CEBPB, ACTG2, JMJD6, MYL11, CEMIP2, IL32, RNPS1, GAS7, GOLGA8A, MTF2, SLC24A3, TGFBR3, PDE4DIP, ATP2A1,
SFN, MGLL, TNNC2, G0S2, NEFM, SLC39A6, ATP1A2, ZNF91, MSX1, DPT, TNNI1, CTSA, IFITM1, CPM, GLA, PABPC4, MAN2A1, PDE10A, STIP1, TRIB3, SOX4, TFPI2, DEFA5, HDC, DYNC1LI2,
COL9A3, SUSD6, RBMS1, NOP2, HNRNPM, FKBP2, P4HTM, HIP1R, HSD17B14, MT1M, CUX1, CD72, DUSP4, SCUBE2, EEF1A2, NME3, BTBD3, DNAJB6, FAM168B, MPRIP, STAG2, CFB, NFATC3, LCP1

Link: https://ncbi.nlm.nih.gov/gene/80301
